Lenalidomide (hemihydrate)_CHP-212
Homo sapiens, Harmonizome dataset Tahoe Therapeutics Tahoe 100M Perturbation Atlas

Lenalidomide (hemihydrate) perturbation in CHP-212 cell line (Tahoe Therapeutics)

Set type: drug perturbation
Association: gene-drug perturbation associations by differential expression of gene following drug perturbation
Measurement: gene expression by RNA-seq

Increased expression (100):
- LGR5 (leucine rich repeat containing G protein-coupled receptor 5)
- MEIS2 (Meis homeobox 2)
- TCF7L2 (transcription factor 7 like 2)
- NFAT5 (nuclear factor of activated T cells 5)
- TLE4 (TLE family member 4, transcriptional corepressor)
- MYCN (MYCN proto-oncogene, bHLH transcription factor)
- SIK2 (salt inducible kinase 2)
- BCAS3 (BCAS3 microtubule associated cell migration factor)
- RPS6 (ribosomal protein S6)
- ZSWIM6 (zinc finger SWIM-type containing 6)
- KLHL13 (kelch like family member 13)
- PLPP1 (phospholipid phosphatase 1)
- PABPC1 (poly(A) binding protein cytoplasmic 1)
- PCBP2 (poly(rC) binding protein 2)
- GLCCI1 (glucocorticoid induced 1)
- RNF213 (ring finger protein 213)
- VCL (vinculin)
- STAT3 (signal transducer and activator of transcription 3)
- RAD51B (RAD51 paralog B)
- HSPD1 (heat shock protein family D (Hsp60) member 1)
- GBE1 (1,4-alpha-glucan branching enzyme 1)
- RIGI (RNA sensor RIG-I)
- ZFHX3 (zinc finger homeobox 3)
- RPL31 (ribosomal protein L31)
- PTPRG (protein tyrosine phosphatase receptor type G)
- PBX1 (PBX homeobox 1)
- TPST1 (tyrosylprotein sulfotransferase 1)
- WDPCP (WD repeat containing planar cell polarity effector)
- MMAB (metabolism of cobalamin associated B)
- FHIT (fragile histidine triad diadenosine triphosphatase)
- ANTXR1 (ANTXR cell adhesion molecule 1)
- MX2 (MX dynamin like GTPase 2)
- LRP1B (LDL receptor related protein 1B)
- RET (ret proto-oncogene)
- PITPNC1 (phosphatidylinositol transfer protein cytoplasmic 1)
- PARP14 (poly(ADP-ribose) polymerase family member 14)
- SMYD3 (SET and MYND domain containing 3)
- HIVEP2 (HIVEP zinc finger 2)
- N4BP2L2 (NEDD4 binding protein 2 like 2)
- CD36 (CD36 molecule (CD36 blood group))
- ADGRB3 (adhesion G protein-coupled receptor B3)
- RPLP1 (ribosomal protein lateral stalk subunit P1)
- CADM2 (cell adhesion molecule 2)
- CD55 (CD55 molecule (Cromer blood group))
- ANGPT1 (angiopoietin 1)
- SPARC (secreted protein acidic and cysteine rich)
- KDM4C (lysine demethylase 4C)
- GREM2 (gremlin 2, DAN family BMP antagonist)
- NRIP1 (nuclear receptor interacting protein 1)
- BAZ1A (bromodomain adjacent to zinc finger domain 1A)
- DCAF7 (DDB1 and CUL4 associated factor 7)
- ESYT2 (extended synaptotagmin 2)
- LIMS1 (LIM zinc finger domain containing 1)
- RPL34 (ribosomal protein L34)
- PTEN (phosphatase and tensin homolog)
- PDE4D (phosphodiesterase 4D)
- TBX2 (T-box transcription factor 2)
- SDC2 (syndecan 2)
- RPL23 (ribosomal protein L23)
- FNDC3B (fibronectin type III domain containing 3B)
- RPL27 (ribosomal protein L27)
- NPAS2 (neuronal PAS domain protein 2)
- TNPO1 (transportin 1)
- PHLDA1 (pleckstrin homology like domain family A member 1)
- PDIA3 (protein disulfide isomerase family A member 3)
- RPL37A (ribosomal protein L37a)
- RASSF8 (Ras association domain family member 8)
- CALD1 (caldesmon 1)
- PLAGL1 (PLAG1 like zinc finger 1)
- FN1 (fibronectin 1)
- PDE10A (phosphodiesterase 10A)
- PRKN (parkin RBR E3 ubiquitin protein ligase)
- GAB2 (GRB2 associated binding protein 2)
- SYT1 (synaptotagmin 1)
- CACNB2 (calcium voltage-gated channel auxiliary subunit beta 2)
- HNRNPU (heterogeneous nuclear ribonucleoprotein U)
- PCCA (propionyl-CoA carboxylase subunit alpha)
- B2M (beta-2-microglobulin)
- INTS6 (integrator complex subunit 6)
- TBC1D8 (TBC1 domain family member 8)
- JMJD1C (jumonji domain containing 1C)
- UBE2E2 (ubiquitin conjugating enzyme E2 E2)
- IGF2BP2 (insulin like growth factor 2 mRNA binding protein 2)
- CUL5 (cullin 5)
- RPL7 (ribosomal protein L7)
- SLC2A3 (solute carrier family 2 member 3)
- IFI44L (interferon induced protein 44 like)
- S100A9 (S100 calcium binding protein A9)
- AUTS2 (activator of transcription and developmental regulator AUTS2)
- IFI16 (interferon gamma inducible protein 16)
- PNN (pinin, desmosome associated protein)
- VMP1 (vacuole membrane protein 1)
- CTNNB1 (catenin beta 1)
- HELZ (helicase with zinc finger)
- SPG11 (SPG11 vesicle trafficking associated, spatacsin)
- SP100 (SP100 nuclear body protein)
- ZCCHC7 (zinc finger CCHC-type containing 7)
- SETX (senataxin)
- UMAD1 (UBAP1-MVB12-associated (UMA) domain containing 1)
- HNRNPUL2 (heterogeneous nuclear ribonucleoprotein U like 2)

Decreased expression (100):
AKAP12, IGF2, COL3A1, CEMIP, VIM, COL1A1, KDM3A, HSPA5, NDRG1, TIMP3, MAP1B, MARCHF6, PALM2AKAP2, GAPDH, ZNF804A, MAP3K2, WDR45B, HSP90AB1, OGA, WSB1, GRB2, IGFBP5, PTMA, MAML2, APP,
NPR2, HAND2, SSBP2, SEPTIN9, BICD1, DYRK1A, TRIO, RBPJ, TCF12, ERC2, ENO1, PKM, PCDH9, MXI1, RPS3, ZMIZ1, PDZRN3, FAM13A, RPS24, CADM1, DDX1, PCNP, BMPR2, MYO1D, SLC6A6,
BNIP3L, H3-3B, PTGES3, ATP13A3, FKBP10, RAB1A, NREP, ASCC3, NPM1, SLIT2, PPM1D, SLC25A36, MAP2K4, DST, LCORL, QKI, TOP2A, CCDC47, EPAS1, NEK7, TOMM20, PPP2R2A, RLIM, IER3, AFF3,
GPC5, HSP90B1, ACTG1, COL18A1, TPT1, PLCB4, PAN3, EIF3A, HNRNPA2B1, ARHGAP9, DIAPH3, SLC5A3, ANXA2, PSD3, DTNA, PHF21A, H1-0, SLC38A2, SYNCRIP, CUX1, ZFP36L1, G3BP1, HSPA8, RAB7A, AHNAK
